Rfwd2 KO mouse GSE18636 sample 2994
Mus musculus, Enrichr library Gene Perturbations from GEO

Study: GSE18636
Set type: genes differentially expressed after knockdown, knockout, mutation or overexpression of the named gene
Resource: http://www.ncbi.nlm.nih.gov/geo/

Up-regulated or higher (369):
Plekha2 Lgals3 Erbin Samtor Malt1 9030622M22Rik Hspa1a C920008N22Rik Tagln C80012 Ankrd1 Kifc5b D2Ertd612e Shmt2 Dusp2 Bhlhe40 Gipr AA409016 C77673 Ndrg1 Pxdc1 Slc2a3 3110040N11Rik Coxfa4l2 Khnyn
C79242 Snrnp48 Loxl2 C78516 Krt19 Rgs9bp Brd8 LOC100505087 Abcc1 A930024E05Rik Gpr15lg Zfas1 Hexb D19Ertd409e LOC100039111 Mgarp Nfkbiz Ccn1 Adm AU018740 Aldoc A130012E19Rik 4833414E09Rik D4Ertd298e AI314760
Zcchc7 8430436C05RIK Pck2 Nxph4 Mir99ahg Mapk1ip1l Gm4274 Ddx42 2900073C17Rik Rbm25 Eif2s3y Rlf 5830469G19Rik Cep295 Ppp1r3b D130062J21Rik Egln1 4633401B06Rik D1Ertd646e Gm7334 Ctla2a Zfp36 Snhg17 Aldh1l2 Pycr1
Egln3 Trmt13 Ttk Atp6v1h Tfpi AA407331 Prkab2 Gm2897 6720403M19RIK A2m 2610307P16Rik Jdp2 Gpcpd1 Atf3 Dep1 C79946 Icam1 Cyp2s1 AA409587 2500002B13Rik Eda2r Atp5f1c Rnf19a 5730492I20RIK Eif4ebp1
Atg4c Arhgap29 Tbl2 Fnbp4 Cubn 5430434G16Rik Bnip3 Clcn3 Malat1 Fn1 B430316J06Rik Slc7a1 Slc7a3 Depp1 5830443J22Rik Vldlr Efna1 Cwf19l2 Zim1 B430007K19RIK Pde4b AU041474 Pim3 8430437O03Rik Spin4 Selenbp1
Sgcd Neat1 A730059M13Rik C77648 LOC552906 Adm2 Setd3 LOC100505027 Ascc3 Chac1 Kctd16 Ccnl1 Dtl Ccn2 Pkp2 Tnfaip3 A430102J17Rik E230012J19Rik E230008O15Rik Mthfd2 Snhg12 Kdm3a D8Wsu26e D1Ertd564e 9530006C21Rik
Flt1 Bbof1 AA407881 Usp53 Sesn2 Sox17 D230019N24Rik Nexn 2610005L07Rik Rbm39 A030007N12Rik Asns Gpt2 Derl3 Fbxl4 Pfkfb3 Slc2a1 Prelid2 9930031P18Rik Plod2 Nbeal1 Gadd45b Ier3 2310068C19Rik Pik3ip1
Marf1 Fam169a Hspa1b Espn Atr Tet2 Zfp40 Maff Clk1 Ascl2 Npat Efhc1 1810010H24Rik Nppa Sptbn1 Herc4 Ctse Birc2 Tiparp Ctla2b 3110027N22Rik Senp6 Hhex Plag1 Gm9790
Wnt1 5830458C19Rik Stc2 Chaserr Dlc1 Trim41 Tut4 Xist Pagr1a Tead1 St3gal1 Slc3a2 Grhpr Mix23 Tmem45a D5Ertd798e Herpud1 C80998 Tinagl1 Gpi1 Arrdc3 Ppp1r3c 9630050E16Rik Syde2 Hypk
P4ha2 D230040J21Rik D10Ertd755e Ca9 Nisch E030016H06Rik Hoxd3os1 Zbed6 Slc16a9 Thbs1 Meg3 Sbf2 Pdk1 Stat3 Upp1 F3 D2Ertd93e Cebpb Aox4 6330415B21Rik Ankrd37 Klhl24 Vegfa Rev3l Myh7
Ddit4 Acvrl1 Gm3373 Fam162a 2410006H16Rik P4ha1 Nppb Slc4a7 Crebrf Trib3 H4c3 B930025B16Rik Ciart Tmem255a Bmp4 Igfbp2 7030407O06Rik Gbe1 C130079B09Rik Smtnl2 Cyp26a1 Ddit3 Mt2 Flnb D5Ertd301e
Clasp1 Pfkp B130040O20Rik Dhtkd1 Ube2j2 B230214O09Rik LOC553089 Gm19313 Zic2 Bmp2 Ankrd16 Tspan18 Guf1 Gm2590 Bnip3l Ndrg2 Stag3 Rian Slc7a5 Trim6 6720462K09Rik H4c2 Csrp1 LOC75771 C430003N24Rik
Appl2 Chd2 E330018D03RIK Arhgap45 Rictor B230117O15Rik Slc1a4 Gm10036 Clk4 AY036118 H2ac25 Cfap96 Sat2 Pfkl Bbx Muc2 2310035P21Rik Cav1 S100g Akap8l Gys1 Fendrr 9630010G10Rik Zfp948 Ints6l
B830008J18RIK Ppp1r3g Junb Pgm2 Higd1a Hk2 H2-Ab1 9030425P06Rik Taf15 Gigyf1 Adgrl4 Mt1 Hmox1 Rora BC062258 Nrn1 5830407P18Rik Xpo4 Nts Snhg6 Hmg20a Rnf128 B3gnt5 Slc16a3 Sf3b3
GM19773 Pygl 130004C03 D330040H18Rik Mir1931 Slc16a6 Pold4 AI450353 Rmst Kcne3 6820431F20Rik Esm1 AU019559 2610027H17Rik Kif14 LOC106740 Ndel1 Wsb1

Down-regulated or lower (231):
Kbtbd8, Cop1, Myog, Ppp1r17, Spryd4, Sertad4, Dbx1, Usp38, Tmem35a, P2ry6, AK010878, Nrarp, Six6, Thg1l, BC022687, Coq10b, Zfp251, Serpina1a, Epop, Hapstr2, Ppcs, 9430025N12Rik, Zfp566, 9630041G16Rik, Sncg,
LOC100505278, Gm8801, Swsap1, Camk2n2, Slc17a6, Serpina6, Dapl1, Zfp324, Ccdc182, A730089K16Rik, Fam98a, Sumf1, Ctxn1, Ppp1r1c, Rbm12, BC030336, BC005537, Asf1b, Gm13238, C1qb, Id4, Neurod1, Prr14l, Ptrh2, Lamp5,
Nmi, Zfp709, St6gal2, Atp6v0a2, Tesk2, Msrb2, Dcun1d4, Zfp781b, Ranbp6, Rgs8, Pcif1, Mex3b, Rnd2, Tmem151b, Ampd3, Fam110a, Lipo1, Fam72a, Pnma8a, Pcolce2, Homez, Zfp133-ps, Mab21l1, Srgap1, Rgma,
Sco1, Tagln3, Nanp, Ankdd1b, Pln, Znhit2, Pou4f1, Ripply3, Lrrc14, Klf2, Gemin4, Cmtm3, Tbx2, Stk16, Ccne1, Pik3r2, Pik3r3, Tyw3, Cbx2, Ambp, Ccnyl1, Pdf, Mllt1, Ada, Aldh1a1,
Pik3ca, Zfta, AI256396, Trp53inp1, C1qa, Vash2, St18, Clp1, AI426330, Itgb8, Acyp2, Fibin, C1qc, Hmg20b, Aars1, Slc10a4-ps, Serpina1b, Tpgs2, Akr1b8, Jagn1, Mab21l2, Rfx5, Rasl11a, St8sia2, Rgs5,
Agtr2, Mcur1, Lratd1, Tnnc2, Gcg, Gja4, Gpr155, Aldh1b1, Cnmd, Astn1, E2f7, C1qtnf3, Rhbdl3, Brms1l, Ift70a1, Neurog1, Setd1b, Nhlh2, Lhx9, Heyl, AI451250, Scara3, Zfp658, Megf9, BC068157,
Bdh1, Dph3, Tesk1, Thap2, Tmem87a, Myb, Napepld, Akirin1, Dlx1as, Etv5, Myl1, Lig4, 3300002P09Rik, Pde12, Shisa4, Kcne5, Zfp119b, Myf6, Chmp6, Cnot6, 9330159F19Rik, Cpap, Mylpf, Sdhaf1, Dlx1,
Stk35os1, Neurod4, Alb, Neto2, AI854517, Rfc3, Sbk1, Nubp1, Abitram, Ttr, Zfp60, Slc25a10, Znrd2, Ccdc86, Nap1l2, Mat2a, AI448984, Frk, Gdf10, Nkrf, Rab33a, Zfp110, Slc10a3, Tomm40l, Daglb,
Fastkd5, Abhd8, Pkia, Sir2l1, Insm1, BB212172, Ehhadh, Cyria, Emx2, Dmrta2, 4930466K18Rik, Ttpa, Dnah7a, Rc3h1, Csrnp2, Gm11944, Haspin, 2210008F06Rik, Gulo, Lhx8, Fabp7, Dmrt2, Palmd, Bcl11b, Ccnj,
Zfp1008, Zfp963, Redrum, Fga, Ercc6l, 3110045C21Rik
